Gene set: ERK5-IN-2_MIA PaCa-2
Species: Homo sapiens
Database: Harmonizome dataset Tahoe Therapeutics Tahoe 100M Perturbation Atlas
Description: ERK5-IN-2 perturbation in MIA PaCa-2 cell line (Tahoe Therapeutics)
Set type: drug perturbation
Association: gene-drug perturbation associations by differential expression of gene following drug perturbation
Measurement: gene expression by RNA-seq

Increased expression (100):
ERRFI1, EEF2, HSP90AB1, HSP90AA1, HSP90B1, EZR, DST, TMSB4X, LDHA, ERO1A, GPRC5A, FMNL2, TM4SF1, KLF6, CAPRIN2, HSPA5, PGK1, APP, NPM1, MACF1, SPAG9, PLK2, PRRC2C, BNIP3L, BIRC3,
PSD3, FTH1, RUNX1, HSPA8, HOOK2, JMJD1C, CALR, CXCL8, EREG, KMT2E, KTN1, PPP1R15A, JUN, TXNIP, CANX, EIF4G1, LOC112694756, NFKBIA, MINDY2, DYNC1H1, SON, HDLBP, SERPINB9, TPM3, HSPA9,
RAB7A, ZBTB38, PTPRF, TRIO, EEF1A1, ANXA1, SRRM2, HNRNPU, RPS18, RERE, PUM1, WWTR1, RAI1, RLF, ZEB1, IGF2BP2, AFF4, KDM3A, DSCAM, NPAS2, ITGB1, SPTAN1, ITPR3, PDIA4, MYOF,
DNAJC5, TAC4, ANGPTL4, NUP58, ARIH1, PLEKHA4, CSNK1A1, EIF3A, ENO1, EMP1, EIF4A1, CALM2, GOLGB1, DYRK1A, SYNCRIP, EIF4H, CSDE1, HNRNPA2B1, IQGAP1, RGS4, GNPDA1, MYH9, MATR3, SMURF2, OSBPL8

Decreased expression (100):
GAPDH, RPL35A, HLA-B, TMSB10, RPL31, POTEF, FTL, PTMA, RPS23, RPS29, RPS8, RPL28, RPL37A, RPS6, RPS13, SEMA3A, RPL38, HLA-A, RPS10, HMGA1, RPS19, RPS24, RPLP2, RPS27A, TP63,
RPS25, RPL9, NFAT5, RPS21, ISG15, TIMP2, RPLP1, DLG1, IL1RAPL1, IMMP2L, CADM2, RPS14, VIM, IFI6, RPS27, WARS1, ZC3HAV1, RPS15, IFIT2, RPL34, B2M, RPL37, TNS3, RPL27, EFNA5,
RPL7A, EGR1, ENO2, RPS28, ANKRD12, RPL36, RPL36A, RPS17, RPL23, AEBP2, RPS5, WASF2, RIGI, EPB41, PPDPF, S100A9, PDCD5, RPS16, RPS20, RPS11, CCDC91, TOMM7, CFDP1, PLIN3, N4BP2L2,
SLC39A10, HSPG2, SLCO4A1, IFITM1, CD44, PABPC1, CFAP299, CALD1, AGRN, UQCRQ, ANKHD1, TPT1, CSMD3, RPL27A, DPH6, VDAC1, RPL11, ZDHHC14, CHCHD2, STXBP5, PSME1, ECE1, TTC3, RPL39, RSF1
